MAP1LC3A
Homo sapiens, Harmonizome dataset LINCS L1000 CMAP CRISPR Knockout Consensus Signatures

microtubule-associated protein 1 light chain 3 alpha. MAP1A and MAP1B are microtubule-associated proteins which mediate the physical interactions between microtubules and components of the cytoskeleton. MAP1A and MAP1B each consist of a heavy chain subunit and multiple light chain subunits. The protein encoded by this gene is one of the light chain subunits and can associate with either MAP1A or MAP1B. Two transcript variants encoding different isoforms have been found for this gene. The expression of variant 1 is suppressed in many tumor cell lines, suggesting that may be involved in carcinogenesis. [provided by RefSeq, Feb 2012] (NCBI Entrez Gene Database, 84557)

Link: https://ncbi.nlm.nih.gov/gene/84557
Set type: gene perturbation
Association: gene-gene associations by differential expression of gene A following perturbation of gene B
Measurement: gene expression by L1000 assay

Increased expression (249):
IKBKE, TNFSF10, ANXA3, CEACAM1, MAGEA3, IFI27, RELB, LBH, CHAC1, ANXA1, ABLIM1, KLK10, ATF3, CEACAM6, JAG1, CXADR, SCD5, POSTN, OAS2, COG7, IRS2, ALOX5AP, MX1, KRT81, GNAS,
CEMIP, OAS1, KRT17, SLC12A2, GLOD4, SPRR2B, SLPI, IFI16, IFI44L, GIMAP4, OLFML2A, SLC6A14, S100A7, TNFAIP3, SPRR3, LY6D, KRT6A, RPS4Y1, MYO1B, INHBB, TRIM29, IFIT3, RRAGA, NPIPB3, MMP12,
NRN1, PI3, SCEL, MAL, TLR4, BHLHE41, ENTPD1, TP63, PAK1, SPRR1B, LGALS3BP, MPO, EMP1, ALCAM, ALG8, SOX11, PRAME, ITGA3, CITED2, CAV2, PAN2, STAT1, SLC16A1, TRIM22, LRP4,
SERPINB5, SIRPA, RCBTB2, BMP7, ADAM19, MYL9, GAB2, ATP6V1D, H2BC5, EIF1AY, AKR1B10, PUF60, PMAIP1, RTCA, KRT15, NEBL, ACTA2, LPAR6, FOSB, RALB, ADAM10, KRT13, GUSBP3, NEDD9, ADM,
CD55, GNA13, PADI2, CLIC5, TACSTD2, LCP1, KLF4, KDM5D, NIBAN1, MYO1C, SLC7A5, DSG3, GPRC5A, LGALS13, GPA33, SERPINB3, AIM2, CXCL8, KLK11, SHC1, CMAHP, OAS3, LEF1, FABP4, DCT,
PLPP2, SORD, GASK1B, PDE4B, TYR, HSPH1, TMPRSS11E, NLRP2, NTRK2, IFI6, KRT1, CCR2, CST1, MAGEA12, IFI44, CDH3, FZD6, KRT6B, SERPINB4, SLC7A7, SPRR1A, MLANA, FABP7, CDKN1A, TAGLN,
LIF, GIMAP5, SPTAN1, HSPA6, ATP10B, IFNGR1, FGFBP1, UGT2B28, IFIT1, CLDN8, HACD3, RTP4, KLK6, ANO1, DEFB4A, FAM111A, PHLDA1, MBOAT2, EGR2, NAV2, TG, TARS1, UBE2L6, ZDHHC6, ANXA2P2,
NFE2L3, HOXB7, GYPC, ARHGAP15, SAMD9, KLK13, RGS1, CD48, PLCB4, HSP90AB1, FXYD3, RHCG, TTC17, SPOCK2, KRT5, LPXN, DAZAP2, DUOX1, TRIM16, PMEL, OCA2, KDM3A, RAB5B, SRSF1, RAB11FIP1,
CNN3, EGR1, ACOT7, ELANE, PEA15, GIMAP6, LAIR1, RAB38, RIGI, MNDA, DCBLD2, CLDND1, REEP5, SSX1, ACTG2, AKT3, SRD5A1, IFIT2, FOXE1, TARP, LINC00623, EXOC5, CLNS1A, PTHLH, MME,
UBA6, TUG1, KPNA4, CTSS, SLC2A1, MAGEA4, LCP2, ATP2B4, LAMP3, GLE1, IVL, CEACAM5, TNC, CAST, TMEM204, GGH, PRNP, CXCL10, ARHGDIB, LXN, SCARB2, MYOF, ESYT1, NMB

Decreased expression (250):
SSBP2 ANPEP AKR1C3 CXCL14 TSPAN13 TIMM22 AKR7A2 SLC3A1 FGFR3 FST TFPI SELENOP CDCA4 CLU EEF1A2 CDKN2C LYZ TXNIP VCAM1 NRGN ESR1 FTH1 RNASE1 GSTM3 TMT1A
CRYM AMDHD2 SDC2 TNNT1 PROM1 MAP7 PCSK1N GRB14 SDC4 CYBA PTK2 COQ8A AKAP8 TEX10 ENPP2 TMSB15A SNCA AHR PPP1R3C SERPINF1 CCL19 G0S2 PRKAR2B STXBP2 ZNF423
LPCAT1 RAB13 AKAP7 RAMP1 RAB40B PLTP CYP1B1 LAMP5 LEPR FAM30A STAT3 IDH2 ANGPT1 ADIRF MMP9 CST3 QPRT PENK IGFBP1 PLK1 SAMSN1 BAD PSD3 ZNF329 SRC
GUCY1B1 POLR2D DDX39A PLA2G2A NARF COMP PCSK1 KLF10 PRKACB WDR7 PDGFRL PCOLCE NHS MLF1 PHTF2 KAZN SPINK1 CRY1 DSE NDUFB7 PTP4A2 COLEC12 NINJ2 RTN2 INSM1
EVA1B PPP1R1A LAMB1 LPAR1 DAPK1 TBC1D9 PEG3 GMDS TXNDC9 DACH1 MGLL HS2ST1 ELN SCRG1 TFPI2 INSIG1 VNN1 CHEK2 NPY TGFB1 MXD4 TNNI2 DLK1 ZNF468 IMPA2
SUB1 KRAS SPCS3 TNFAIP6 NPTX2 IL1R1 GCHFR FBXO3 SPINK2 B9D1 SIVA1 PTGDS MMRN1 FOXD1 NNMT FXYD2 STAG2 LRBA KRT19 MACROD1 METRN ICAM2 PLPP3 GPSM2 MBL2
OSR2 SIGIRR MECOM PDE10A SEZ6L2 DCK LGALS1 TIMM17B GAS1 AMD1 GBE1 RGL1 PLD3 ASRGL1 DCXR APPBP2 DAB2 AKR7A3 PBLD CHRDL1 PRDX4 SIX2 CBX6 ZCCHC24 CPM
LDHA AKR1C1 PDGFD FUCA1 ENC1 GFI1B SCGB2A1 TMEM38B PLA2G12A IL13RA2 TCL1A HSD17B2 BLNK ZCCHC10 STK26 HIC2 EHBP1L1 PDPK1 SYBU PITPNC1 NAA50 PDGFRA H1-2 CRIP2 CAPZA2
PLOD2 AMBP CA2 PDCD4 COPE UGCG CFH ANXA4 BANP GUCY1A1 MDK STK3 HBZ TUBGCP3 ST6GALNAC4 MT1F MAN1A2 PPM1B GCAT ALDH4A1 SCAND1 JMJD6 MED7 STK39 THAP7
LSM2 PROCR GPS1 PLEKHF2 ADCY9 WWP1 SCGN MMP1 TGFBR3 JAG2 BIN1 EIF1AX EPHB4 POGLUT2 DIMT1 TMEM165 PPP4C EVL EIF4E2 TOX3 APOM IFI30 VPS13C GPX4 FKBP1B
